Organism: Homo sapiens
Source: Enrichr library LINCS L1000 Chem Pert
Set type: genes differentially expressed after treatment with a drug or compound
Resource: https://clue.io/

Up-regulated or higher (53):
DHCR24, ZNF91, CLCA2, AZGP1, INSIG1, IFITM1, EBP, FOLR1, CFD, LIPA, EPB41L4B, MARCHF6, SH3BGR, ME1, CXCR4, LSS, ITGA6, FBLN1, H2BC12, NDRG1, IGFBP2, LPIN1, SCD, SQLE, MSMO1,
CYB5A, TFF1, TIMP3, H2BC12L, TSPAN13, HMGCS1, CD46, ADIRF, SC5D, DKK3, TMEM97, RNASE4, MXRA7, CD36, ACAT2, SELENOP, FDFT1, CYP51A1, TPD52, DHCR7, LCN2, IDI1, HSD17B7, CYBRD1, SERPINB6,
FHL1, FABP4, CXCL12

Down-regulated or lower (39):
ATF5, CCNE2, CCNF, CDC25A, CDC45, CDC6, CDKN2C, CXCL8, ERAP2, FEN1, GSPT2, IL1R2, LIG1, LMNB1, LMO4, MAFB, MAP4K4, MCM2, MCM3, MCM4, MCM5, MCM6, MET, PCNA, PKIA,
PLOD2, POLE2, PTN, RBBP8, RBM34, RFC2, RGS4, RRM2, SERPINE1, SLC20A1, SNX10, SRSF6, TOMM20, TYMS

Set: LJP005 HS578T 24H-SU-11274-10
